# CPC006 VCAP 24H-BRD-K94325918-10.0

Organism: Homo sapiens
Source: Enrichr library LINCS L1000 Chem Pert
Set type: genes differentially expressed after treatment with a drug or compound
Resource: https://clue.io/

Up-regulated or higher (142):
PTGDR, RRP8, GTSE1, RREB1, STK10, DNMT3L, DENND5B, CTF1, ALOX5AP, CDC25B, P2RY2, NFIL3, TM9SF1, COCH, CCL25, FBXO9, PKP3, COL8A2, CRY2, CTSS, UBQLN2, CAPRIN1, PPP1R14B, CYP2W1, PIGF,
WASHC3, CDHR1, STXBP2, MAIP1, PLCE1, CDH3, MVB12B, CBLL1, APEH, ADH5, OR10J1, SIKE1, PLXNA1, JUN, DCAF10, CTSZ, AKR1C2, CD55, RBCK1, CHRNA9, C5, PRKAG2, GAA, EZH1, ARHGEF18,
CGGBP1, SYNGR3, GRID2, CEP97, HRC, HAVCR1, HOXB8, ERG, REX1BD, LOXL1, CDK10, SNCA, CDC14A, AREG, FERRY3, REEP4, NBR1, ANP32A, GOSR1, DBH, BEX4, CRBN, NPEPL1, EPOR, ABCA1,
APOE, MPC2, NCR3, ATP5MJ, NPBWR2, STX1A, BNC2, DNAJC6, MEIS3P1, BTG3, ABCC2, DYNC2LI1, TRIM13, MAP2K2, RPL18, ABCC9, GTF2F1, P2RY14, PTK2B, CREB1, MNAT1, DDB1, VWA7, KRT16, PCDH7,
MTMR7, SFRP1, DNAH9, EMX1, BAG4, HEY1, C2CD5, RGS5, NPRL3, IDH3A, AKT1, RPA1, NUDT21, UNC93B1, CFLAR, BCLAF1, C11ORF48, PKLR, CPD, CACNA1I, ERLIN1, DNMT1, CDKN2D, SOX11, DRD2,
ASIC2, HSD17B11, EDA2R, SLC3A2, ARID5A, ADCY2, COX7B, CRTC3, PPARG, IGHM, DCTN5, DTNA, CPA4, RBM15B, ADRB3, ECEL1, ERGIC3

Down-regulated or lower (159):
PAFAH1B3, CAND1, BAHD1, ARL4A, SACK1E, NRG1, COL5A1, HLA-DRA, ARMC8, ACSL5, NFIB, CHMP6, APOC4, AP4S1, GSK3A, CHUK, ARHGAP26, ATP5MJ, KCNF1, ELMO1, CBFA2T2, B4GALT7, EFCAB14, ALOX12, H2AC6,
CALR, MYL9, PPP1R13B, CA12, ZNF287, CDKL5, ANKHD1, PTPRK, ZC2HC1C, DNAJC9, CLTA, CYP2D6, EGFR, NAXD, SLC1A1, APPBP2, BATF, GPATCH1, CYP2C9, OGDH, ITGB5, ASB1, ARL1, CD6, GFI1B,
FOLH1, BMP5, ANKRD36BP2, CADM4, BAHCC1, KYAT3, CDK16, ZNF862, LINC01565, HMBS, ADCK2, FXYD3, GMIP, CDC25C, CIAO3, BACH1, IKBKB, EPS8L2, TEDC2, DAXX, DBN1, RECK, CLTC, HMGCS1, ACTB,
ASGR2, ANK2, H2AC8, BCLAF1, DSG2, ADAM5, GPATCH3, APOE, ACOT13, KIFBP, OXCT1, FERMT2, CD47, GNAS, GATA2, GABRG2, C19orf53, CES3, CMA1, CENPC, KANSL1L, ALAD, KIF14, LSR, HNRNPC,
BCL6, IL1B, STAT5B, IKBKE, MSH6, NUS1P3, TENT4A, C7, ADGRA2, DKC1, AKR1C1, DEGS1, AMH, AMD1, ATXN1, PIP4K2B, COX5B, DUSP3, CDH18, FGFR2, EED, GK, ACTR5, HFE, PSME2,
DDX27, ANXA5, ADGRE3, GMPR2, CNOT4, ARAP3, GUCY1A2, DNAJC1, CHRNA4, NOTCH1, FRAT2, HROB, RASA1, ARHGAP19, APAF1, H2AZ2, GPX7, ADRB2, GRK3, TIMM17B, ALOX12B, CDC16, ADCY1, CD40, COPB2,
MAPKAPK2, DCAKD, TGFBR2, FRAT1, DPT, CDC14A, LAGE3, TRAM2, ATP8B4
